Gene list: SA-1922932
Species: Homo sapiens
Database: Enrichr library LINCS L1000 Chem Pert Consensus Sigs
Set type: genes differentially expressed after treatment with a drug or compound
Resource: https://maayanlab.cloud/sigcom-lincs/#/Download

Up-regulated or higher (248):
SPRY4, KLHL41, NID2, ENO3, GOLGA8A, RAPGEF5, RXYLT1, SLC39A4, LZTFL1, FRZB, PROM1, KLF10, SLC12A2, CALML3, CSGALNACT1, GULP1, NFIB, LDB3, LAMB1, GBP1, MAT2A, MARCKSL1, HOXC6, CRIP1, BCL3,
CXCL12, DDX21, RTN2, ISG20, MATN2, CLK4, PDGFD, LIPG, PLK1, TUBA4A, SOD3, ACAT2, ODC1, THBD, CASQ2, UGT2B28, DPP8, CD93, CFD, CLC, COL5A2, CLGN, NEDD4, CFH, OLFML3,
GPX2, IFI44, TXNDC15, GREM1, GRAMD1C, MITF, ADD3, TPM2, CLIC2, OAS1, PYGM, SSPN, HPRT1, LSM5, DNAJC12, LGALS3BP, LXN, PLAC8, COL6A2, NDUFB6, PEG3, LIMCH1, C5, PACSIN3, SQLE,
DEPTOR, SP110, NBN, OAS2, MBNL1, SELE, BCHE, FOXF1, SPINK2, MAFG, ELK3, ZFPM2, TIMM8B, SRC, PLN, BST2, KRT81, JCHAIN, ISG15, S100P, HEPH, LPAR1, GUCY1A1, CLPX, NAT1,
OLFM4, VNN1, FAM162A, KRT10, DAXX, SRGN, PLSCR4, APOL1, DES, COL14A1, CHEK2, NTS, AREG, PRPF4, NR1H2, AMIGO2, IGF1, LMO2, MMD, ADGRG6, DUSP5, PDE1A, SCML1, IRF7, CILP,
PDLIM4, PDGFRL, PLAT, PIR, ITM2A, SRPX, CSRP1, MFAP4, CD200, PI3, KLHL21, LYZ, FST, PLSCR3, COX7B, PPIP5K2, IFIT1, DMTF1, MB, ZNF586, MCAM, ACSL5, CSF2RB, PRSS3, COX7A1,
REEP1, NNMT, KLK10, ESR1, IL15, POLE2, PTPRD, PRAME, ITPR3, KANK1, PDLIM5, REXO5, NUDT9, RIPK2, ZNF432, IFIT3, CPS1, AQP3, CDA, FCGBP, TFF1, IFI27, SCAND1, RGS5, FUT8,
IFI44L, MBNL2, DEFB1, TSPAN8, BMP6, EVI2A, ZNF185, SIK1, TAP1, MYOM1, F2RL1, PLGRKT, PTGIS, PDLIM3, SLC22A4, CRP, BASP1, PLXDC1, CAB39, RELN, GBP2, TNNT1, TNFAIP6, TNNI1, IL1R1,
SCUBE2, S100A7, HERC6, IFI6, MX1, MAST4, MICA, TMEM223, TPPP3, COL5A1, GLIPR1, PLXNC1, ABCA8, CXCL8, GSTM3, LTBP3, MXRA5, MANSC1, APBB2, ARMCX6, PPBP, NFATC1, MN1, MAST2, MTUS1,
NT5E, TP53BP1, ARHGAP32, WWTR1, ANO1, LY6E, KYNU, TMEM243, VCL, PTBP2, ZNF532, KLK7, CD34, PDZRN3, OAS3, CNN1, ID1, DCHS1, SERPINB9, CDKN1C, TNFRSF25, ZNF329, KLK6

Down-regulated or lower (247):
ABAT, ABCA3, ABHD2, ACD, ACSL1, ADIPOR2, AHCYL1, AKAP9, ALDH6A1, ALDH7A1, ALOX5AP, AMACR, ANPEP, ASCL1, ASS1, ATP6V0E2, ATP6V1B2, ATP8B4, AUTS2, AZGP1, AZU1, B4GALT5, BBOX1, BCL6, BEX1,
BHMT2, BPHL, BSG, BTG2, C1QA, CAPN2, CAPRIN1, CBS, CCDC6, CCL13, CCL18, CCN2, CCNB1IP1, CD70, CD9, CDC42EP3, CES1, CHD7, CHI3L1, CHI3L2, CHN1, CKB, COCH, COL11A1, COL4A3,
COL9A2, COLGALT2, CP, CPD, CRYBG1, CRYM, CSRP2, CTNNA1, CXADR, CYB5B, CYP1A1, DAD1, DHCR24, DLG5, DLX2, DNAJC6, DSP, EHF, EIF1AY, EIF2AK1, EIF3M, EIF4G1, EMP1, ENC1, ENO2,
EPCAM, EPHX1, ERBB4, EREG, ESRP1, EXPH5, EZR, FABP7, FAM110B, FBXO2, FDXR, FEZ1, FKBP1B, FMO3, FOLR1, FOSL1, FOXC1, FOXG1, FOXN3, FTO, FXYD3, FZD5, GAB2, GABBR1, GABRP,
GDI2, GLUL, GNA13, GNAI1, GPATCH8, GPHN, GPI, GPNMB, GRIA2, GSAP, GSE1, GSTA4, HACD1, HACD2, HACD3, HEATR1, HERPUD1, HIPK2, HIPK3, HLA-DQA1, HLA-DQB1, HOXB6, HTATIP2, HUWE1, IDH1,
IGFBP2, IL17RB, INSM1, IPO7, IRS2, ITGAM, KBTBD11, KDELR1, KDM5D, KIF5B, KRT19, KRT7, KTN1, LCP2, LMO3, LTF, MAOA, MAOB, MAP3K2, MED1, MET, MEX3D, MSLN, MSMB, MT1E,
MXI1, NDUFA10, NEBL, NETO2, NFATC3, NIP7, NMT2, NPY, NR2F6, OXTR, PAX6, PBX3, PDAP1, PDGFA, PDGFC, PDHX, PDZK1, PEG10, PERP, PGD, PGGHG, PLEKHB1, PNMA2, POLR2J2, POSTN,
PRSS8, PSAP, PSTPIP2, PTN, PTPRN2, RAB5C, RASGRP1, RBM15B, RBM3, RGCC, RHOBTB3, RND3, RNF128, RRAS2, RRP1B, SCD, SCD5, SCG2, SCN3A, SERPINA1, SERPINA3, SERPINA5, SFTPA2, SFTPB, SFTPD,
SINHCAF, SIRT3, SIX1, SKAP1, SLC16A1, SLC1A3, SLC1A4, SLC35D1, SLC39A6, SLC6A8, SNAP25, SNX10, SORBS2, SPOCK2, SRPK2, STC2, STX3, SYBU, SYT1, SYT11, TERF2, TFCP2, TLK2, TLR4, TMED10,
TMEM176A, TMEM176B, TNFRSF10B, TNFSF10, TOMM20, TOMM70, TOX, TRIP6, TUBB2A, TUBB2B, TUBB3, TWIST1, WAC, WASL, WEE1, WNK1, WNT5B, XYLT1, YME1L1, ZKSCAN1, ZMAT3, ZNF277
